# STRADB knockdown 96h HT29

Organism: Homo sapiens
Source: Enrichr library L1000 Kinase and GPCR Perturbations
Set type: genes differentially expressed after knockdown, knockout, mutation or overexpression of the named gene
Resource: https://clue.io/

Up-regulated or higher (300):
XYLT2, RHOT1, DOP1A, UGGT2, RFX1, ZSWIM1, ZC3H7A, VN1R1, SLC24A1, GABARAPL3, VPS4B, ESR1, TMEM208, FBXO24, UBE2D3, NPHS1, PLPBP, GUCY1A2, SCRN3, SRRM2, WDR59, RPL7, PCDHA2, ZCCHC14, RUNDC3B,
MAFK, CDKL5, DHX32, CCDC7, MTNR1A, TUT1, PPIE, PLCD1, PLEKHH3, CFAP70, ETFA, RASA3, RECQL5, ZBTB48, VDAC1, HLCS, KIAA0485, S100A12, GTF2H4, CTIF, SATB1, S100A5, LRRC2, AGPS, DEF8,
MAP4, MNAT1, MFSD6, RBFA, SUPT5H, MTCL2, PRR3, LMF1, BTBD18, THAP9, SRSF8, RFPL3S, CFAP46, SOX1, PTPN11, NUBPL, HNRNPU, RAI1, LINC00837, CEP15, CHCHD7, ISCU, TMCO6, OXCT1, NHP2,
FGF12, MATCAP2, ZNF446, SAMD4A, WWOX, LOC100506571, LYRM4, RBP3, CYP46A1, GDPD2, KLHL4, SEC61B, GCM1, TREH, CHRNB3, GRIN2C, CRYZ, THNSL1, LRP5L, SEMA6D, FAH, SLC12A4, PKIG, KIF26B, GIPR,
POLL, CELSR3, BMP7, ZNF24, ADIPOR2, A4GNT, TBC1D29P, FMO6P, STK10, ZNF205-AS1, IL19, PPFIA1, NF2, ATF6, FGA, HNF4A, PDC, MBD2, PRPS1, SKI, ANKS1B, CRISP1, CRY1, SHH, EPHX3,
RPP38, MTG1, PP14571, GCFC2, SH3GLB2, CHD4, CYP2U1, RPS15, GAPDHS, NLGN4Y, PVT1, EIF2S2, ILRUN, RELA, HOXA1, FGF22, MAX, SMIM2, EEA1, MCOLN3, FAM174B, PRUNE1, PARP4, ABCC5, PAPPA2,
TOMM40, TAF4, SMARCD2, AGR2, RDH8, FRY, PCNX1, ZNF14, CASK, C8orf33, ULK4, OGFR, USH2A, PRKX, GLRX3, DDX42, RASSF9, GGT5, TRAV8-3, DUX1, ARL5A, DMAC2L, BCO1, RNF13, ZBTB3,
FOXP3, NBR1, PCDH1, PSMD4, RPL13, ESR2, ZNF507, RBM10, SCAP, ATP6V1D, FHL5, VPS13C, PRKAR1B, UFL1, APOC3, ATXN2, CD160, DARS2, COX7C, PSMC1, PGK2, IL17A, PTGER3, APPL1, PLEC,
TMEM115, KIAA1654, NPHP4, NMUR1, OSER1, CCR8, WARS2, EXD2, DOCK6, SLITRK2, NSUN7, CCDC33, KDM4D, MAPK13, TGIF1, F10, TMEM120B, EPO, URI1, RBM19, MGMT, SLCO1C1, PCDH8, ZNF226, DRC8,
ABCD4, FASLG, LGALS13, CBLB, PRSS23, GPR135, PLAAT2, LEMD3, DHX16, LILRA4, KDM4C, LACTB2, ABCA12, PNPO, RPS12, SLC26A1, PABPN1, HLA-DOA, RTF1, FRAS1, TCF12, LOC100506935, GFM1, OR7A17, PTPRS,
PHKB, CCDC170, ZNF706, KCTD17, OR7A10, ASIC3, AFM, L2HGDH, ADCY1, FER1L4, GALR1, DUX4L8, ATP6V0A2, GATA3, ABCD2, C14orf93, RAVER2, EXD3, ZKSCAN5, OR2J2, URB1, PRG4, ANKRD2, LHX2, MATK,
GPR107, FOXN3, LOC145678, DYNC1LI2, LOC100288594, IFNA10, ZSCAN2, VRK3, TPH1, HIBCH, HBS1L, GCLC, SNX29P2, NDUFS4, NRDE2, VAV1, OR1F2P, TREX2, PHF14, REPS1, ACTR3, TRAPPC9, KIR3DL1, OR2F2, SIX1

Down-regulated or lower (300):
YJU2B, SIGLEC7, NRXN1, LINC01558, CD40LG, CAMK2B, TFAP2B, C11orf58, UBE2E1, TFIP11, GPR161, CCDC30, NAGLU, IL12RB2, LOC100294145, CELA2B, IKZF1, LRRC40, TNK1, ZNF253, CACNB1, RAB35, EHD3, SSX7, MMP27,
SP100, SLC14A2, MAP3K10, CCDC40, ACAT2, BRD7P3, SOCS7, SEC24D, CELA2A, GPR27, NFYC, NUBP2, IPO9, ZNF175, MDFIC, CATSPERG, FBXL5, VIPR2, THOC5, SIGLEC8, PHACTR4, MAGEC3, CNDP2, MYOF, MUC3A,
PIMREG, HTR4, CAT, GNAO1, ZBTB44, CC2D1A, PRKRIP1, MARK2, RHBDD3, OTOF, EFNA5, ATOSB, SLC5A7, G6PC2, IFI44, SGSM2, LATS1, ZNF3, E2F4, ARVCF, MELTF, TCFL5, SDHB, NMNAT2, GJA8,
GRM8, RNF187, RASSF7, KRT38, FOXN1, SMC6, GNRH2, RNF41, HCFC1, CLPS, SRPK2, EBLN2, HOXB13, TMCO1, SLC15A2, ATP6V1E1, OTUD4, TSKS, PIK3CG, BTBD2, MT4, MTMR12, CA5BP1, RUSC2, NPAP1,
SCRG1, OR2C1, DGKG, NUP160, KDM3B, ZNF324B, ALKBH4, SMARCA1, KIF20B, SPHK2, GAL3ST4, GTF3C4, XKR8, PCDHGA3, FNDC8, HSPA8, NDUFS3, CYP2A13, UBAC1, SEC31B, ZNF155, TOPBP1, SARDH, NBN, CDC6,
GOSR2, PUF60, PISD, DCHS2, H2AX, ZBTB7C, BIRC7, DDN, ETV7, ZNF223, SYT12, TRAIP, GABRA3, GUCY2D, HERC3, EXTL1, TSHB, DDX56, ACKR5, PAEP, SACM1L, MDM4, DGKQ, PCDHB1, H4C7,
RGS17, WDR48, DLEC1, GNAI3, CDC27, WNT1, CLCN1, OR2H2, KIF22, NCS1, TDRD1, CALY, PPP1R17, DKFZP434A062, SIM1, IAPP, C1orf159, NENF, SYT5, MINK1, TMPRSS2, SHARPIN, ARMCX4, VENTX, INS,
CSH2, MUC3B, TAAR3P, KDM6B, WRAP53, ACSL5, TIMM10, LYZL6, GFI1B, RAB3GAP2, EIF3J, MED21, ST3GAL6, ECE2, ABCA11P, MUTYH, TLX3, UBQLN4, HIC2, DUSP3, PTCH2, EXOSC4, EIF3F, MED9, SNRNP27,
TCP10L, BMP4, CCNJ, CIAO1, SLC66A3, CD300A, OR5I1, WDR62, ICAM5, ZPR1P1, ST3GAL2, KCNE5, OAZ3, C9ORF38, STXBP2, IL12RB1, SLC7A8, TFEC, TNFRSF4, NSF, MC1R, ATP1B2, UBA7, NXF1, CDC20,
COPE, ZNF423, CCDC22, LZTR1, PGAP4, CD300C, ARMC7, KRT33B, CEP131, LMO7, FOXE3, ALX4, TSPAN7, GMNN, ADGRB3, NEUROG3, NCKIPSD, SLC67A1-AS, PLSCR3, DCUN1D4, FAM215A, RSAD2, CAMK2A, RPL21, TREX1,
GLRA2, SLC25A22, TNFRSF13B, ABI3BP, SRF, STAT2, PART1, HROB, KIF2C, YWHAH-AS1, AURKB, APBB1, GH1, GATA1, TUB, GYPB, IQSEC3, INPP5E, RASSF2, STRA6, SCAMP4, ADRA1A, NPPC, KLF15, SOX3,
GPR18, SNX4, TP53BP2, GPR17, RENBP, TSNAXIP1, VBP1, TCF3, ADCY2, ADCYAP1R1, PARVA, MPHOSPH10, TNPO2, KCNA6, MYH6, MS4A5, ZNF611, DOC2B, TUBD1, NPR2, GLYAT, APPBP2, RNF122, P2RX1, NT5DC3
